Gene set: BRD-A17846016_Trolox_MCF7_24.0_h_10.0_um
Species: Homo sapiens
Database: Harmonizome dataset LINCS L1000 CMAP Signatures of Differentially Expressed Genes for Small Molecules
Set type: small molecule perturbation
Association: gene-small molecule associations by differential expression of gene following small molecule perturbation
Measurement: gene expression by L1000 assay

Increased expression (35):
VCAN, AZGP1, PDZRN3, RGS1, MMP11, LGALS1, PTPRO, VIM, TMEM158, KLK10, SPON2, TRDV3, CASP10, DPYSL3, PRUNE2, 1060P11.3, NCAM1, FILIP1L, LPAR6, PLN, HLA-DPA1, ACTG2, CLEC2B, NEFL, SERPINB2,
HSD17B6, HSPG2, BCHE, LYZ, OLFML2A, CCL5, COL1A2, RGS2, HMG20B, FN1

Decreased expression (49):
AGR2, AHR, AKR1C1, AKR1C2, BASP1, BST2, C1RL, C6orf62, CA12, CBX1, CD59, CENPA, CHPT1, CLU, CYP1B1, DLD, DPYSL2, EFEMP1, ENPP2, ERBB3, FXYD3, G3BP1, GPRC5A, GRSF1, HACD2,
HDGFL3, HEBP1, HPRT1, KLF4, KRT19, KRT7, KYNU, LYPLA1, MARCKS, NRIP1, PLEKHB1, PTP4A1, QDPR, RCAN1, REEP5, S100A2, SFN, SLC27A2, THAP12, TJP2, TLCD3A, TM4SF1, TSPAN13, UBE3C
